# Lipoic acid_AN3 CA

Organism: Homo sapiens
Source: Harmonizome dataset Tahoe Therapeutics Tahoe 100M Perturbation Atlas
Set type: drug perturbation
Association: gene-drug perturbation associations by differential expression of gene following drug perturbation
Measurement: gene expression by RNA-seq

Lipoic acid perturbation in AN3 CA cell line (Tahoe Therapeutics)

Increased expression (100):
MEST, OGA, EEF1A1, HSP90B1, USP34, UTRN, VEGFA, PHIP, PDE10A, ITGAV, SOS1, TSHZ2, UBR5, HSPA5, MKI67, TRIO, HUWE1, CANX, BCAS3, NR6A1, CSNK1G3, PCM1, RANBP17, NCKAP1, DST,
MACF1, XPO1, SREK1, ZBTB20, TBC1D5, FTH1, PABPC1, MGAT5, YEATS2, HP1BP3, TENT2, SOX6, KMT2C, ALCAM, WWC2, GSE1, LARP4B, LPP, GPHN, SMCHD1, HYOU1, RALGAPA1, MAN1A2, SIPA1L1, MED13,
TENT4A, VPS13D, PRELID2, HIVEP2, BBX, PRKDC, ZNF516, BCOR, HNRNPH1, ZNF407, PCDH7, MAP4, PDE4B, SMARCC1, GIGYF2, IGF2BP3, WDPCP, CAMTA1, METTL15, OSBPL10, PTPN14, RB1CC1, PIAS1, TAOK1, SRPK2,
ABI2, GMDS, KIF5B, CLINT1, RAPGEF2, POM121C, SCD5, MTHFD1L, BCKDHB, UBR2, ZMYM4, ROCK2, TASOR2, VCL, EXT1, EYA1, EIF2S3, HIF1A, ZNRF1, PKP4, ATF7IP, NIN, RABGAP1L, CLTC, SRSF11

Decreased expression (100):
- PRKG1 (protein kinase cGMP-dependent 1)
- VIM (vimentin)
- PEG10 (paternally expressed 10)
- IMMP2L (inner mitochondrial membrane peptidase subunit 2)
- CADM2 (cell adhesion molecule 2)
- LINGO2 (leucine rich repeat and Ig domain containing 2)
- HMGA2 (high mobility group AT-hook 2)
- ACTG1 (actin gamma 1)
- ZEB1 (zinc finger E-box binding homeobox 1)
- PTMA (prothymosin alpha)
- MGP (matrix Gla protein)
- RPL37A (ribosomal protein L37a)
- NFIB (nuclear factor I B)
- IGF2R (insulin like growth factor 2 receptor)
- HNRNPA2B1 (heterogeneous nuclear ribonucleoprotein A2/B1)
- HSP90AA1 (heat shock protein 90 alpha family class A member 1)
- RPL23 (ribosomal protein L23)
- TMSB4X (thymosin beta 4 X-linked)
- RPS27A (ribosomal protein S27a)
- PGK1 (phosphoglycerate kinase 1)
- RPS24 (ribosomal protein S24)
- EXOC4 (exocyst complex component 4)
- MT2A (metallothionein 2A)
- TMSB10 (thymosin beta 10)
- RPS10 (ribosomal protein S10)
- NUCKS1 (nuclear casein kinase and cyclin dependent kinase substrate 1)
- FLNB (filamin B)
- GAPDH (glyceraldehyde-3-phosphate dehydrogenase)
- TEAD1 (TEA domain transcription factor 1)
- IER3 (immediate early response 3)
- SLC38A2 (solute carrier family 38 member 2)
- PDGFC (platelet derived growth factor C)
- DYRK1A (dual specificity tyrosine phosphorylation regulated kinase 1A)
- RPS8 (ribosomal protein S8)
- NAP1L1 (nucleosome assembly protein 1 like 1)
- NPR2 (natriuretic peptide receptor 2)
- UQCRB (ubiquinol-cytochrome c reductase binding protein)
- FGFR2 (fibroblast growth factor receptor 2)
- RFX7 (regulatory factor X7)
- SREBF2 (sterol regulatory element binding transcription factor 2)
- RHEB (Ras homolog, mTORC1 binding)
- COTL1 (coactosin like F-actin binding protein 1)
- UBC (ubiquitin C)
- NFATC3 (nuclear factor of activated T cells 3)
- ITGB1 (integrin subunit beta 1)
- ATP6V1H (ATPase H+ transporting V1 subunit H)
- KANTR (KANTR integral membrane protein)
- COPB1 (coat protein complex I subunit beta 1)
- LITAF (lipopolysaccharide induced TNF factor)
- PUM2 (pumilio RNA binding family member 2)
- PLOD2 (procollagen-lysine,2-oxoglutarate 5-dioxygenase 2)
- TTC28 (tetratricopeptide repeat domain 28)
- FRMD6 (FERM domain containing 6)
- HMGB2 (high mobility group box 2)
- FNBP1 (formin binding protein 1)
- NAMPT (nicotinamide phosphoribosyltransferase)
- COL1A2 (collagen type I alpha 2 chain)
- MEOX2 (mesenchyme homeobox 2)
- DENND5A (DENN domain containing 5A)
- SIK3 (SIK family kinase 3)
- CHKA (choline kinase alpha)
- CHD9 (chromodomain helicase DNA binding protein 9)
- SERBP1 (SERPINE1 mRNA binding protein 1)
- RPS14 (ribosomal protein S14)
- CLIP2 (CAP-Gly domain containing linker protein 2)
- CREBBP (CREB binding lysine acetyltransferase)
- RACK1 (receptor for activated C kinase 1)
- FBXL2 (F-box and leucine rich repeat protein 2)
- HBP1 (HMG-box transcription factor 1)
- DDIT4 (DNA damage inducible transcript 4)
- TOP1 (DNA topoisomerase I)
- EPB41L2 (erythrocyte membrane protein band 4.1 like 2)
- JAM3 (junctional adhesion molecule 3)
- NFIA (nuclear factor I A)
- HSP90AB1 (heat shock protein 90 alpha family class B member 1)
- RNF130 (ring finger protein 130)
- GAS2L3 (growth arrest specific 2 like 3)
- MTUS1 (microtubule associated scaffold protein 1)
- MEIS2 (Meis homeobox 2)
- RPL35A (ribosomal protein L35a)
- PRKCA (protein kinase C alpha)
- DEK (DEK proto-oncogene)
- RPL7 (ribosomal protein L7)
- YWHAQ (tyrosine 3-monooxygenase/tryptophan 5-monooxygenase activation protein theta)
- MIB1 (MIB E3 ubiquitin protein ligase 1)
- ATP5MG (ATP synthase membrane subunit g)
- EIF4A1 (eukaryotic translation initiation factor 4A1)
- ZFAND6 (zinc finger AN1-type containing 6)
- SBNO1 (strawberry notch homolog 1)
- SLC16A1 (solute carrier family 16 member 1)
- RPL31 (ribosomal protein L31)
- ZCCHC7 (zinc finger CCHC-type containing 7)
- ANP32A (acidic nuclear phosphoprotein 32 family member A)
- TIMP1 (TIMP metallopeptidase inhibitor 1)
- EVL (Enah/Vasp-like)
- GPBP1 (GC-rich promoter binding protein 1)
- KDM3B (lysine demethylase 3B)
- RPS19 (ribosomal protein S19)
- ILRUN (inflammation and lipid regulator with UBA-like and NBR1-like domains)
- ATP8A1 (ATPase phospholipid transporting 8A1)
